Gene set: CPC006 SW620 6H-BRD-K25737009-40.0
Species: Homo sapiens
Database: Enrichr library LINCS L1000 Chem Pert
Set type: genes differentially expressed after treatment with a drug or compound
Resource: https://clue.io/

Up-regulated or higher (154):
AASS, ABCC6, ACAA2, ADAM11, ADD3, ADH5, ADRA2A, AGK, AK2, AKAP8L, ALDH1L1, ANKRA2, AP2S1, ARHGAP33, ARHGAP35, ARHGEF3, ARID4B, ARID5B, ARIH1, ATP11A, ATP2A3, ATXN2L, BAP1, BCL7C, BHLHE40,
BRD3OS, BSPRY, C11orf71, C1orf116, C1QA, C5, CACNG4, CACNG5, CALM3, CAPN10, CAPRIN1, CASP6, CBLL1, CCDC59, CCKAR, CCL25, CCND2, CD44, CDC45, CEP104, CEP76, CHD8, CLEC16A, COL2A1, COPZ2,
COQ8A, CORO1A, CPD, CRBN, CTNNAL1, CYLD, CYP51A1, CYTH1, DDX28, DGCR11, DICER1, DTL, DUSP5, DVL1, DYSF, EI24, ELF5, EN1, ENTREP3, EPM2A, ERG28, ETV2, FAIM, FASTKD5, FBXL12,
FOXC2, FOXF1, GABRB3, GGCX, GLRA3, GRIK1, H2BC4, HBB, HCCS, HIC2, HIGD2A, HLF, HNF4G, HOMER2, HSP90B1, HSPG2, INKA2, INVS, IPO9, ITGB1BP1, ITPR1, JPT2, KBTBD2, LAP3, LRPAP1,
LSM14A, MAP2K2, MAP3K7, MARS1, MELK, MPC2, MT1G, MVB12B, NCR3, NPAS1, NPHP4, NPRL2, NPRL3, NR0B2, NREP, ODR4, P4HA2, PAX4, PHGDH, PKLR, PLCE1, PNP, POLG2, PPCDC, PPP2R5B,
PRCP, PRPSAP2, PTK2B, RAD50, RASL12, REEP4, REG1CP, RER1, RNF34, SLC14A2, SLC27A3, SMC1A, SMYD3, SORBS3, SOS2, SULT1E1, SZRD1, TAF1A, TAF4, TBC1D1, TCP10L3, TJAP1, UBE2C, UBQLN2, UGCG,
ULK2, UTP14A, VHL, ZNF586

Down-regulated or lower (55):
- ADAMTS2 (ADAM metallopeptidase with thrombospondin type 1 motif 2)
- ADCK2 (aarF domain containing kinase 2)
- ADCY2 (adenylate cyclase 2)
- ADM (adrenomedullin)
- ANK2 (ankyrin 2)
- AP3S2 (adaptor related protein complex 3 subunit sigma 2)
- ARHGAP25 (Rho GTPase activating protein 25)
- ASB1 (ankyrin repeat and SOCS box containing 1)
- ASF1A (anti-silencing function 1A histone chaperone)
- BABAM2 (BRISC and BRCA1 A complex member 2)
- BCAT1 (branched chain amino acid transaminase 1)
- BPIFA1 (BPI fold containing family A member 1)
- CACFD1 (calcium channel flower domain containing 1)
- CACNA1I (calcium voltage-gated channel subunit alpha1 I)
- CALM1 (calmodulin 1)
- CASKIN2 (CASK interacting protein 2)
- CASP7 (caspase 7)
- CD320 (CD320 molecule)
- CDC25A (cell division cycle 25A)
- CHEK2 (checkpoint kinase 2)
- CNN3 (calponin 3)
- COPB2 (coat protein complex I subunit beta 2)
- CPNE6 (copine 6)
- CREBZF (CREB/ATF bZIP transcription factor)
- CRYAB (crystallin alpha B)
- DAXX (death domain associated protein)
- DEPDC5 (DEP domain containing 5, GATOR1 subcomplex subunit)
- DHRS2 (dehydrogenase/reductase 2)
- DKC1 (dyskerin pseudouridine synthase 1)
- DNAJB1 (DnaJ heat shock protein family (Hsp40) member B1)
- DOT1L (DOT1 like histone lysine methyltransferase)
- EED (embryonic ectoderm development)
- EGFR (epidermal growth factor receptor)
- FAM222B (family with sequence similarity 222 member B)
- FPGT (fucose-1-phosphate guanylyltransferase)
- GM2A (ganglioside GM2 activator)
- GTF3A (general transcription factor IIIA)
- HCG4 (HLA complex group 4)
- HNRNPL (heterogeneous nuclear ribonucleoprotein L)
- IDH3A (isocitrate dehydrogenase (NAD(+)) 3 catalytic subunit alpha)
- LSR (lipolysis stimulated lipoprotein receptor)
- NOSIP (nitric oxide synthase interacting protein)
- P2RY14 (purinergic receptor P2Y14)
- P2RY2 (purinergic receptor P2Y2)
- PRKACA (protein kinase cAMP-activated catalytic subunit alpha)
- PSME2 (proteasome activator subunit 2)
- RACK1 (receptor for activated C kinase 1)
- RBCK1 (RANBP2-type and C3HC4-type zinc finger containing 1)
- RXYLT1 (ribitol xylosyltransferase 1)
- SLC35F6 (solute carrier family 35 member F6)
- STAT5B (signal transducer and activator of transcription 5B)
- STK25 (serine/threonine kinase 25)
- TPD52L2 (TPD52 like 2)
- ZNF821 (zinc finger protein 821)
- ZNF83 (zinc finger protein 83)
